Organism: Homo sapiens
Source: Harmonizome dataset Carcinogenome Chemical Perturbation Carcinogenicity Signatures
Set type: small molecule perturbation
Association: gene-small molecule perturbation associations by differential expression of gene following small molecule perturbation
Measurement: gene expression by L1000 assay

Increased expression (23):
- PNKP (polynucleotide kinase 3'-phosphatase)
- MAP7 (microtubule associated protein 7)
- ABCC5 (ATP binding cassette subfamily C member 5)
- CIAO3 (cytosolic iron-sulfur assembly component 3)
- CXCL2 (C-X-C motif chemokine ligand 2)
- IKZF1 (IKAROS family zinc finger 1)
- IDE (insulin degrading enzyme)
- MINDY1 (MINDY lysine 48 deubiquitinase 1)
- GSTZ1 (glutathione S-transferase zeta 1)
- PLSCR1 (phospholipid scramblase 1)
- TXNL4B (thioredoxin like 4B)
- BAMBI (BMP and activin membrane bound inhibitor)
- NUDT9 (nudix hydrolase 9)
- TIAM1 (TIAM Rac1 associated GEF 1)
- HLA-DRA (major histocompatibility complex, class II, DR alpha)
- DNAJC15 (DnaJ heat shock protein family (Hsp40) member C15)
- CRBN (cereblon)
- TPD52-MRPS28 (TPD52-MRPS28 readthrough)
- COPS7A (COP9 signalosome subunit 7A)
- HPRT1 (hypoxanthine phosphoribosyltransferase 1)
- MCTS1 (MCTS1 re-initiation and release factor)
- REPS2 (RALBP1 associated Eps domain containing 2)
- TIMM22 (translocase of inner mitochondrial membrane 22)

Decreased expression (19):
IARS2, SLC7A5, ADI1, MAP4K4, OXA1L, PRPF4, TM9SF2, TARBP1, CARMIL1, ERO1A, VDAC1, ETFB, CDK6, RNPEP, HACD3, RBM15, CDC37, DENND2D, TBKBP1

Gene set: CRCGN010_HEPG2_24H:D16
dioxane 5.1 um perturbation at 24 h in HEPG2 (Carcinogenome)
